Ioversol
Homo sapiens, Enrichr library LINCS L1000 Chem Pert Consensus Sigs

Set type: genes differentially expressed after treatment with a drug or compound
Resource: https://maayanlab.cloud/sigcom-lincs/#/Download

Up-regulated or higher (245):
COPS7A SNRPD3 SORBS2 TPSAB1 SLC15A2 PROS1 CALML5 PKD2 RTN1 NXN AKAP12 PLAC8 INTS6 DHRS2 CLMN GALNT7 ARHGAP29 CCR5 NCK1 SOBP TBC1D8 SCUBE2 MDK DCN EIF1AY
GAS1 SPOCK1 BIK PSMD5 LTF ADAM10 APOC1 SOAT1 ANPEP CXCL6 EIF2AK3 RARRES1 DMTF1 GNA11 ZBTB18 GZMA HSPA8 AURKB FBXO21 ELOVL5 ALCAM MEIS2 DIXDC1 SLC38A1 PSMB6
COX7A1 ALDH1A1 AKR1C2 MCCC2 ABHD10 FAM114A1 SLC44A4 PIK3R1 SYNGR3 ATXN10 MYH10 ORC1 FGL2 MLPH PTPRM TMEM47 CXCL1 TBX3 CD9 TPSB2 CS RPS4Y1 TRIP6 JCHAIN CDS1
SCGB1A1 COMT ASXL2 TACSTD2 USP13 SORL1 LRIG1 STUB1 CERK SMAD1 PACSIN2 AKT1 HMGB1 UCP2 HLA-DQA1 CHN1 SELE PBK BASP1 MYO5C CRK CHST1 LCN2 GPNMB GALC
HOXB2 TCF4 CTBP2 SIX2 MMP10 CTNND1 CFD SLC12A2 KDM5D DCLRE1C NAXD MAP1B CPA3 CLEC10A FASN PROM1 FUT8 COL15A1 RAB11FIP1 SLC1A4 APOBEC3B PDGFRL PRKAR2B NR2F2 CCL2
EFHC1 PALMD ABL1 ZBTB35 CYTL1 CRIP2 GYG1 KIAA0930 LYZ SMCO4 ACBD3 RRAGD WIPI1 SYT1 TOGARAM1 ACTG2 FBLN1 PUF60 CST6 ACAT2 CADPS2 SVIL ZKSCAN1 CAV1 COL4A5
PYCARD COL1A1 PMP22 MMP2 PPP1R3C FADS3 IL1R1 ALOX5 CASD1 ATP2A3 KCND3 UCHL1 ANK3 FOXG1 SEMA3C ZEB1 IFNAR1 MSMB PMM2 TBC1D9 S100A8 CYB5A FOXA1 ITPR1 MCAM
PEG10 PRF1 GZMK PRUNE2 CHRDL1 E2F8 APBB2 PFN2 MNDA TRIB2 ZCCHC2 CHI3L1 RERE KCTD3 SLC35F2 JAG1 KAZN RPS6KA5 OSR2 ELOVL2 CD19 RELN CLGN SORBS1 CETN2
MPHOSPH8 TMX4 APOD EPHA3 PLXNB2 SPTBN1 PPM1H KRT23 RANBP1 NPTXR PBX1 CSF2RB NAA16 TTC19 AP1S2 PLA1A FGF13 PXDN CLU SAMHD1 FGG COL3A1 CST7 PSCA CAPNS1
UBE2G1 NEDD9 NPTX2 GTPBP8 STK39 FCER1A CD72 AZGP1 HLA-DPA1 KCNMB1 DCLK1 SLC38A2 CAV2 ASPN GAREM1 COL14A1 EIF5 VPREB1 COL6A2 FKBP11

Down-regulated or lower (245):
ABHD6, ACOX2, ACSL5, ADM, ADRA2A, AIM2, ALAS2, ALK, AMD1, ANXA6, AOC1, APLNR, APOA1, AQP3, AREG, ARHGEF3, ARL4C, ATP6AP2, ATP6V0E1, AVL9, BAD, BMP2, BTG3, C4BPA, CA12,
CA2, CANT1, CCDC47, CDA, CDC20, CDC42, CDH1, CDH17, CDH2, CEACAM5, CEACAM6, CEMIP, CES3, CGA, CHGB, CLCA1, CLTB, COL17A1, COTL1, CPS1, CST1, CTNNB1, CTSE, CTSZ, CXCL14,
CYBA, DDX21, DDX39A, DEFA5, DIAPH1, DIRAS3, DKK4, DSG3, DSP, EGR1, EGR2, EIF1AX, EIF2S3, EIF3M, EMP1, EPB42, EREG, ERGIC2, EXOSC4, F3, FABP1, FERMT1, FGF9, FKBP9, FOLR1,
FOS, FTSJ1, G0S2, GALNT10, GBP1, GHR, GPRC5A, GRWD1, GSTP1, HERPUD1, HMBS, HMG20B, HOOK2, HOPX, HPGD, HSD11B2, ID1, ID3, IER2, IFI27, IFI44, IFI6, IGFBP6, INAVA, ISG15,
JPT1, KCNQ2, KLF10, KLF5, KRT6A, KRT6B, LAMC2, LAMP3, LAMP5, LDHB, LEFTY1, LGALS4, LIPG, LMNB1, LMO3, LPCAT1, LRRN3, LSM5, LYN, MAF, MAFB, MALL, MAOA, MAP2K6, MAP7,
MATN2, MEP1A, MFAP2, MLLT3, MMP9, MN1, MOB3B, MSLN, MSN, MSX1, MT1E, MT1F, MT1H, MXRA5, NDNF, NDRG1, NFASC, NINJ2, NKX2-1, NOX1, NPM3, NT5E, NTRK2, NXT2, OAS3,
OPHN1, OXTR, PALLD, PAM, PCLAF, PDGFC, PHLDA1, PLAUR, PLIN2, PLS3, PNMA1, PODXL, PPA1, PRDX2, PRDX4, PRKCQ, PRSS21, PTCH1, PTPRO, PUDP, R3HDM4, RAB25, RAB40B, RAB9A, RAD21,
RBBP7, RBM22, RBM34, RCN1, RESF1, RGS10, RNF11, RPIA, RUFY1, SAMSN1, SAT1, SATB2, SCARB1, SCD5, SCG2, SCG5, SCNN1B, SDC2, SELENOF, SELENOP, SERPINA1, SERPINB1, SERPINE2, SGPP1, SIRT3,
SLC2A3, SLC39A8, SLC4A1, SLC7A5, SMAGP, SMC1A, SMOX, SPINK1, SPINK5, SPINT2, SPRED2, SPRR1B, SPRY4, SPTLC1, STK17A, STXBP2, TAL1, TBC1D9B, TBX2, TCTA, TCTN2, TFF3, THOC7, TIMM17B, TKT,
TMEM158, TMEM176A, TMEM176B, TMEM41B, TNIP1, TOMM20, TP53I3, TRAPPC3, TSPAN7, UBE2E1, UBQLN2, VEGFA, VIL1, WDR45, XK, ZDHHC6, ZNF274, ZNF528, ZNF835, ZW10
